Gene set: CPC012 MCF7 6H-BRD-K68202742 (trichostatin a)-10.0
Species: Homo sapiens
Database: Enrichr library LINCS L1000 Chem Pert
Set type: genes differentially expressed after treatment with a drug or compound
Resource: https://clue.io/

Up-regulated or higher (191):
BIRC2, MELK, TRANK1, RIPOR1, ACOX3, GRK6, C6orf120, KIF2A, CLU, GUCY1B2, HOMER3, CLPTM1, MIA2, CYP2E1, CCL19, CTBP1, CREBL2, EN2, CRISP1, ABR, AKR1C2, OLFML2B, ACADL, ANP32A, CTBP2,
RAB3GAP2, DMTN, ADCYAP1, NEU2, AGPAT1, DAPK1, PLPBP, EPS8L1, ADAM20, ZNF91, HSP90AA1, KCNF1, ARHGAP28, BAX, EXOC7, ABCA5, HERC6, BNIP3, DKFZP434A062, CEP72, BICC1, TEDC2, CACNA1F, DICER1, CRH,
RRAGA, CCDC144A, PROS1, APBA1, CACTIN, DLGAP1, CNNM3, EIF2D, AHCYL2, AKR1C3, HFE, ABCF2, COPS8, TCP11L1, DST, PSEN1, DR1, KIR3DL1, GTF2H3, BAP1, AQP4, PLS1, BMAL1, VWA7, ARL4C,
DHRS12, FBXO24, CCKBR, CA12, CACYBP, NCR3, ATP6V0A1, GNAI3, PRPF18, DNASE1L3, NR0B1, CCR3, NOTCH1, CD3E, DNAH3, CHRNA2, ATP6V0A2, CPNE6, DDX52, CLEC16A, ISOC1, COPS7B, AP2B1, CREG1, CDKN2A,
ENSA, AMZ2, NPAS2, CELSR3, CALCRL, CTSS, PRKCQ, C9orf40, DPM2, DSG2, GADD45A, CD8B, ZNF862, ABHD5, C1QB, NPM1, GSTM1, KAT2B, CEP85, ADAR, ATN1, APBB2, IGFBP1, CDS2, ARID1A,
CEP68, GRTP1, DBH, ZNF586, MAP3K4, SPIDR, CCNA2, F10, WWC2, B9D2, AURKA, H2AX, COL18A1, AMDHD2, ALB, STUM, AGRN, DNMT3L, GHR, AVP, CMPK1, MPIG6B, C10orf95, PACSIN3, CCNA1,
ESRRA, SLC17A7, REX1BD, CD2BP2, GOLGA1, CXCL3, MTMR7, VCAM1, CA5BP1, FCGR2C, IGHM, AQP1, ANGPTL2, DUSP1, GRN, HK2, PTPRC, BMP15, HSPH1, DUSP22, CDO1, PPIG, FBL, COPZ2, COL1A1,
CYP2A6, KIF18A, PPP6R1, ITGB4, TAF7L, MAP2K2, C1QA, PTPRF, ABCA6, GUCY1B1, PAGR1, ALDH18A1, CFH, BEST2, ALDH1B1, FOSL2

Down-regulated or lower (112):
AASDHPPT ABCE1 ABHD4 ABLIM1 ADD3 ADSL AGK AHSP ALDOC ALX3 ARAP2 ARHGAP25 ARHGAP32 ARID4B ASGR1 ASMT ATP2A3 ATP2C1 ATP6V0C ATP9A B3GALT1 B3GNT1 BAZ2A CASP1 CASP3
CBX3 CCDC93 CCHCR1 CCNT2 CD3G CD4 CD81 CHD3 CISD1 CLCNKB CMKLR1 CNPY2 CREBBP CROCC CSNK2A1 CSPG5 CTRL CYP2A7P1 DAXX DBP DCAF8 DDX43 DICER1 DIMT1 DMAC2L
DNAJC6 DOCK6 DSP ELK4 EPHA3 EPS15 ERAP1 EVX1 EYA2 FBXO11 FERMT2 FGFR2 FKBP4 GAL GNPAT GPR161 HFE HILPDA HLA-DMA HLA-DRA HMG20B HNRNPDL HRH3 INF2 INTS15
JMJD6 KBTBD2 KCNA6 KCND3 KIAA0485 KLK8 KRT19P2 LINC01565 LOC100170939 MAOB METRN METTL4 MNAT1 MYO10 NOC2L NOSIP NUSAP1 OXA1L P3H2 PCM1 PDE4DIP PPP1CA PRR15L PTPRJ RAC2
RFX5 RPAP1 SMNDC1 STAT5B TMCO1 TMPRSS3 TRAPPC6A TRIO TSPAN3 TUBB6 USP14 XPNPEP1
